Organism: Homo sapiens
Source: Enrichr library Gene Perturbations from GEO
Set type: genes differentially expressed after knockdown, knockout, mutation or overexpression of the named gene
Resource: http://www.ncbi.nlm.nih.gov/geo/

Up-regulated or higher (200):
ABHD3, ACTB, AHR, ANXA1, ANXA5, ARMCX6, ARRDC4, ATF3, ATF4, ATP1B1, AZGP1, BRD2, CCL20, CCN1, CCT2, CCT3, CEBPD, CFL1, COLCA1, COPS5, CRISP3, CXCL8, CYP1B1, DCAF6, DDB1,
DDIT3, DDX39A, DDX39B, DHCR24, DHX36, DNAJB11, DUSP4, DYNC2I2, EDN1, EEF1A1, EEF1A1P9, EEF2, EGR1, EIF3CL, EIF4A1, EIF4H, FAM220A, FOLR1, FTH1, GADD45A, GLO1, GNAS, GNL3, H2AC19, H2AC6,
H3-3B, H4C3, HACD3, HERPUD1, HLA-A, HMGB1, HMGB2, HMGB3, HMGN1, HNRNPA1P10, HNRNPA3, HSP90AA1, HSP90AB1, HSP90B1, HSPA8, IER2, IER3, IFI6, IFIT2, IFNL2, IFNL3, ISG15, KLF6, KRT18, KRT80,
KRT81, LAMTOR1, LOC100509764, LY6E, MAFF, MALAT1, MEA1, MIR1244-3, MIR21, MKNK2, MPHOSPH8, MRPL49, MT-ATP6, MT-CO1, MT-CO2, MT-CO3, MT-ND2, MT-ND3, MT-ND4, MUCL1, NAA50, NACA4P, NEAT1, NFKBIA, NFKBIZ,
NMD3, NONO, NOP56, NPM1, NRIP1, NUP107, NUPR1, OAT, ODC1, OPHN1, PA2G4, PABPC1, PABPC3, PEG10, PFN1, PHB2, PIP, PKD1P1, PKM, PLK2, PPIB, PPIF, PPP1R15A, PRR11, PSMB4,
PTGES3, PTPRO, RAB5C, RAD23A, RAD51AP1, RASD1, RASEF, RHOB, RND3, RNF11, RPL19, RPL22L1, RPL23, RPL23A, RPL27, RPL3, RPL32, RPL35, RPL38, RPL39, RPL41, RPL6, RPL7L1, RPN1, RPN2,
RPS13, RPS17, RPS20, RPS24, RPS25, RPS27, RPS29, RPS8, RRM2, RTN3, SAT1, SCGB2A1, SCGB2A2, SDC4, SERINC1, SETP4, SLC25A3, SLC25A5, SLC3A2, SLC7A5, SNHG1, SOX4, SUMO2, SYNGR2, TFAP2B,
TIMM10, TIPARP, TNFAIP3, TRIM28, TRMT6, TSEN34, TSPAN13, TUBA1A, TUBA1B, TUBA1C, TUBB2A, TUBB3, TUBB4B, TUBG1, TXN, TXNDC5, TXNIP, UBC, UCP2, USP1, VMP1, XRCC6, YBX1, ZC3HAV1, ZFP36L1

Down-regulated or lower (400):
ACLY, ACOT13, ACSL1, ACTG1, ADAR, ADNP, AIMP2, AKR1A1, ALDOA, ANXA2, ANXA2P2, APEX1, ARLN, ARPC1A, ARPC3, ATOX1, ATP5F1B, ATP5MC2, ATP5ME, ATP5MF, ATP5MG, ATP5MJ, ATP5MK, ATP5PD, ATP5PO,
ATP6V0B, ATP6V1F, BEX3, BIRC2, BLVRB, BOLA3, BRK1, BST2, BTN3A2, C14orf119, C19orf53, C2orf69, C6orf62, CALM2, CALR, CBX1, CBX4, CCL5, CD24, CD47, CD81, CD99, CHCHD1, CHMP2A, CHMP5,
CKS1B, CKS2, CLIC1, CMC1, CMPK2, COA3, COMMD1, COMMD8, COPRS, COX6A1, COX6B1, COX6C, COX7A2, COX7A2L, COX8A, CSAG3, CSNK2B, CSRP2, CSTB, CXCL10, CXCL11, CYB5A, CYC1, CYCS, CYFIP1,
CYP2J2, DBI, DCD, DCTPP1, DDOST, DDX60, DNAJA1, DSP, DSTN, DTX3L, DYNC1I2, DYNLL1, DYNLRB1, DYNLT1, EBAG9, ECI2, EEF1G, EIF2S2, EIF3D, EIF3H, EIF3K, EIF3L, EMC2, ENO1, EPPK1,
ERH, ERP29, FAM162A, FANCL, FBXO6, FDFT1, FDPS, GAPDH, GAR1, GGCT, GGH, GIMAP2, GLA, GNG5, GOLPH3, GPI, GPNMB, H3P6, HAT1, HCP5, HEBP2, HERC5, HIF1A, HILPDA, HINT1,
HLA-C, HLA-G, HLA-J, HMGCS1, HMGN3, HMGN4, HNRNPC, HNRNPK, HSPA1A, HSPE1, IAH1, IARS1, IFI27, IFI35, IFI44L, IFIT1, IFIT3, IFITM1, IFITM2, IFITM3, IL10RB, IRF2BPL, ISCU, ISG20, JTB,
KLHL13, KRT10, KRT17, KRT19, KRT6B, LAMP2, LAMP3, LAP3, LAPTM4A, LDHA, LGALS3BP, LOC100505497, LOC100505937, LRRC47, MAGEA3, MAPK6, MARCKSL1, MCTS1, MDH1, METTL23, METTL5, MGST1, MIEN1, MMADHC, MRPL14,
MRPL15, MRPL22, MRPL32, MRPL34, MRPL36, MRPL47, MRPL51, MRPS18B, MRPS21, MRPS23, MRPS24, MRPS30, MSMO1, MT1HL1, MT2A, MTCH1, MTRES1, MUC15, MX2, MYD88, MYL12A, MYL12B, MYL6, NAA20, NACA,
NAGK, NARS1, NBPF10, NBPF14, NBPF15, NCKAP1, NDRG1, NDUFA1, NDUFA12, NDUFA13, NDUFA6, NDUFA8, NDUFAB1, NDUFB4, NDUFB5, NDUFB9, NDUFC2, NDUFS2, NDUFS5, NDUFS6, NHERF1, NICOL1, NLRC5, NME1-NME2, NME7,
NMI, NOL7, NOP10, NOP58, NPTN, NT5C3A, NUDT9, OAS1, OAS2, OASL, PARK7, PARP12, PARP9, PAXIP1-DT, PCMT1, PDCD10, PDGFC, PDZD11, PERP, PET100, PFN2, PGAM1, PGK1, PI3, PIGP,
PIP4K2C, PITPNB, PLAAT4, PLEKHF2, PLSCR1, POLR2G, POMP, PPA1, PPCS, PPP1CC, PPP1R8, PRDX1, PRDX5, PRXL2A, PSMA1, PSMA5, PSMA6, PSMB1, PSMB3, PSMB7, PSMB9, PSMC1, PSMC5, PSMD11, PSMD8,
PSME1, PSME2, PSMG2, PTPRK, PTRH2, PTTG1, QPRT, RAB10, RAB11A, RAB5A, RAB6A, RAC1, RAP1B, RBCK1, RFXANK, RIGI, RNF114, RNF135, RNF149, RNF181, ROMO1, RPL11, RPL12, RPL15, RPL17,
RPL18, RPL18AP3, RPL21, RPL26, RPL30, RPL36A, RPL36AL, RPL37A, RPL7A, RPL8, RPLP1, RPS15, RPS15A, RPS2, RPS3, RPS4X, RPS7, RPSA, RSAD2, RTP4, S100A10, S100A14, S100A8, S100A9, SAMD9,
SAMHD1, SCAF8, SCARB2, SCD, SDC1, SEC11A, SEM1, SERTAD2, SF3B6, SFN, SHFL, SLIRP, SMIM26, SNRPC, SNRPD2, SNRPD3, SNRPF, SNX3, SNX6, SOD1, SPCS1, SPCS2P4, SPINT2, SQOR, SRP14,
SSR4, STAP2, STAT1, STAT2, STAU1, SUB1, SUMO1, SUMO3, TAF7, TAP1, TAX1BP3, TBCA, TCEAL4, TIMM13, TIMM8B, TLR3, TM2D2, TMBIM4, TMEM123, TMEM138, TMEM14C, TMEM258, TMEM45A, TMSB10, TNFSF10,
TOB1, TOMM7, TPD52, TREX1, TRIL, TRIM22, UBE2E1, UBE2E2, UBE2L6, UCHL3, UQCRB, UQCRFS1, USP18, VCF1, VDAC2, VEGFA, VPS25, VPS29, WDR3, YTHDF1, YTHDF2, YWHAG, YWHAQ, YWHAZ, ZNFX1

Gene set: IGF1R OE human GSE5225 sample 2977
Study: GSE5225
